Gene list: Ritonavir_HepG2/C3A
Species: Homo sapiens
Database: Harmonizome dataset Tahoe Therapeutics Tahoe 100M Perturbation Atlas
Description: Ritonavir perturbation in HepG2/C3A cell line (Tahoe Therapeutics)
Set type: drug perturbation
Association: gene-drug perturbation associations by differential expression of gene following drug perturbation
Measurement: gene expression by RNA-seq

Increased expression (100):
- SVIL (supervillin)
- PLCB1 (phospholipase C beta 1)
- TNS1 (tensin 1)
- DCBLD2 (discoidin, CUB and LCCL domain containing 2)
- ARHGAP9 (Rho GTPase activating protein 9)
- RPS12 (ribosomal protein S12)
- GBE1 (1,4-alpha-glucan branching enzyme 1)
- FTH1 (ferritin heavy chain 1)
- HIVEP2 (HIVEP zinc finger 2)
- CRY1 (cryptochrome circadian regulator 1)
- RPL37A (ribosomal protein L37a)
- CAB39 (calcium binding protein 39)
- EEF1B2 (eukaryotic translation elongation factor 1 beta 2)
- ITGB1 (integrin subunit beta 1)
- SERINC1 (serine incorporator 1)
- ZEB1 (zinc finger E-box binding homeobox 1)
- GAREM1 (GRB2 associated regulator of MAPK1 subtype 1)
- JMJD1C (jumonji domain containing 1C)
- ENKUR (enkurin, TRPC channel interacting protein)
- CSGALNACT2 (chondroitin sulfate N-acetylgalactosaminyltransferase 2)
- EIF1 (eukaryotic translation initiation factor 1)
- SET (SET nuclear proto-oncogene)
- IGFBP3 (insulin like growth factor binding protein 3)
- KALRN (kalirin RhoGEF kinase)
- ARHGAP5 (Rho GTPase activating protein 5)
- CCNY (cyclin Y)
- AGAP1 (ArfGAP with GTPase domain, ankyrin repeat and PH domain 1)
- NRIP1 (nuclear receptor interacting protein 1)
- LRRFIP1 (LRR binding FLII interacting protein 1)
- UGDH (UDP-glucose 6-dehydrogenase)
- RPL30 (ribosomal protein L30)
- RPL37 (ribosomal protein L37)
- BNIP3 (BCL2 interacting protein 3)
- TMED2 (transmembrane p24 trafficking protein 2)
- SPIRE1 (spire type actin nucleation factor 1)
- SPDYA (speedy/RINGO cell cycle regulator family member A)
- HM13 (histocompatibility minor 13)
- GDI2 (GDP dissociation inhibitor 2)
- FXR1 (FMR1 autosomal homolog 1)
- RPS3 (ribosomal protein S3)
- RPS7 (ribosomal protein S7)
- DNAJC1 (DnaJ heat shock protein family (Hsp40) member C1)
- TCIM (transcriptional and immune response regulator)
- ZFC3H1 (zinc finger C3H1-type containing)
- FRK (fyn related Src family tyrosine kinase)
- KANSL3 (KAT8 regulatory NSL complex subunit 3)
- TFF1 (trefoil factor 1)
- SEC24D (SEC24 homolog D, COPII component)
- AGFG1 (ArfGAP with FG repeats 1)
- EFL1 (elongation factor like GTPase 1)
- ERO1A (endoplasmic reticulum oxidoreductase 1 alpha)
- RPS17 (ribosomal protein S17)
- ZMIZ1 (zinc finger MIZ-type containing 1)
- ERN1 (endoplasmic reticulum to nucleus signaling 1)
- RELL1 (RELT like 1)
- RAB2A (RAB2A, member RAS oncogene family)
- PSMF1 (proteasome inhibitor subunit 1)
- PPFIBP1 (PPFIB scaffold protein 1)
- SP3 (Sp3 transcription factor)
- RANBP9 (RAN binding protein 9)
- SMAP1 (small ArfGAP 1)
- PPIL4 (peptidylprolyl isomerase like 4)
- PAWR (pro-apoptotic WT1 regulator)
- RPS27 (ribosomal protein S27)
- PLAC8 (placenta associated 8)
- KRT19 (keratin 19)
- OSBPL2 (oxysterol binding protein like 2)
- RBP1 (retinol binding protein 1)
- SMURF2 (SMAD specific E3 ubiquitin protein ligase 2)
- QSOX1 (quiescin sulfhydryl oxidase 1)
- SLC41A2 (solute carrier family 41 member 2)
- KIF5B (kinesin family member 5B)
- RASGRF2 (Ras protein specific guanine nucleotide releasing factor 2)
- USP47 (ubiquitin specific peptidase 47)
- TMF1 (TATA element modulatory factor 1)
- S100A6 (S100 calcium binding protein A6)
- NR3C1 (nuclear receptor subfamily 3 group C member 1)
- SLU7 (spliceosome associated SLU7)
- ZBTB44 (zinc finger and BTB domain containing 44)
- MORF4L2 (mortality factor 4 like 2)
- RALGAPB (Ral GTPase activating protein non-catalytic subunit beta)
- AAK1 (AP2 associated kinase 1)
- GRB10 (growth factor receptor bound protein 10)
- ALDH1A2 (aldehyde dehydrogenase 1 family member A2)
- TMEM39A (transmembrane protein 39A)
- GFPT1 (glutamine--fructose-6-phosphate transaminase 1)
- ITGA6 (integrin subunit alpha 6)
- S100P (S100 calcium binding protein P)
- JAK1 (Janus kinase 1)
- IARS1 (isoleucyl-tRNA synthetase 1)
- RSL1D1 (ribosomal L1 domain containing 1)
- RPL31 (ribosomal protein L31)
- NFE2L1 (NFE2 like bZIP transcription factor 1)
- PSMD11 (proteasome 26S subunit, non-ATPase 11)
- SLK (STE20 like kinase)
- MAST4 (microtubule associated serine/threonine kinase family member 4)
- AARS1 (alanyl-tRNA synthetase 1)
- TCEA1 (transcription elongation factor A1)
- RRAS2 (RAS related 2)
- TMEM87A (transmembrane protein 87A)

Decreased expression (100):
- IGF2 (insulin like growth factor 2)
- SERPINA1 (serpin family A member 1)
- SERPINE1 (serpin family E member 1)
- APOB (apolipoprotein B)
- C3 (complement C3)
- SLC38A2 (solute carrier family 38 member 2)
- SERPINA3 (serpin family A member 3)
- GAPDH (glyceraldehyde-3-phosphate dehydrogenase)
- FN1 (fibronectin 1)
- GPC6 (glypican 6)
- APOA2 (apolipoprotein A2)
- FBF1 (Fas binding factor 1)
- GPC3 (glypican 3)
- SCD (stearoyl-CoA desaturase)
- PABPC1 (poly(A) binding protein cytoplasmic 1)
- FNDC3B (fibronectin type III domain containing 3B)
- EHBP1 (EH domain binding protein 1)
- ZMYND8 (zinc finger MYND-type containing 8)
- MT2A (metallothionein 2A)
- DST (dystonin)
- IGFBP1 (insulin like growth factor binding protein 1)
- TM4SF1 (transmembrane 4 L six family member 1)
- ACSL4 (acyl-CoA synthetase long chain family member 4)
- TRIM26 (tripartite motif containing 26)
- GMDS (GDP-mannose 4,6-dehydratase)
- PLOD2 (procollagen-lysine,2-oxoglutarate 5-dioxygenase 2)
- RPS6 (ribosomal protein S6)
- FTL (ferritin light chain)
- LRMDA (leucine rich melanocyte differentiation associated)
- TRIO (trio Rho guanine nucleotide exchange factor)
- FRMD5 (FERM domain containing 5)
- TIMP1 (TIMP metallopeptidase inhibitor 1)
- MARCKS (myristoylated alanine rich protein kinase C substrate)
- TMEM123 (transmembrane protein 123)
- SAMD4A (sterile alpha motif domain containing 4A)
- NPAS2 (neuronal PAS domain protein 2)
- GNAS (GNAS complex locus)
- ITPR2 (inositol 1,4,5-trisphosphate receptor type 2)
- DOCK4 (dedicator of cytokinesis 4)
- ROCK2 (Rho associated coiled-coil containing protein kinase 2)
- SRGAP1 (SLIT-ROBO Rho GTPase activating protein 1)
- NEDD4L (NEDD4 like E3 ubiquitin protein ligase)
- EML4 (EMAP like 4)
- APOE (apolipoprotein E)
- EXT1 (exostosin glycosyltransferase 1)
- RERE (arginine-glutamic acid dipeptide repeats)
- FMNL2 (formin like 2)
- IGF2BP2 (insulin like growth factor 2 mRNA binding protein 2)
- TF (transferrin)
- ACTN4 (actinin alpha 4)
- PEG3 (paternally expressed 3)
- LYZ (lysozyme)
- ROBO1 (roundabout guidance receptor 1)
- ACSL3 (acyl-CoA synthetase long chain family member 3)
- ERRFI1 (ERBB receptor feedback inhibitor 1)
- PDIA3 (protein disulfide isomerase family A member 3)
- FARP1 (FERM, ARH/RhoGEF and pleckstrin domain protein 1)
- PTCHD4 (patched domain containing 4)
- HNRNPA2B1 (heterogeneous nuclear ribonucleoprotein A2/B1)
- TPT1 (tumor protein, translationally-controlled 1)
- A2M (alpha-2-macroglobulin)
- PTPRM (protein tyrosine phosphatase receptor type M)
- HSP90B1 (heat shock protein 90 beta family member 1)
- NUCKS1 (nuclear casein kinase and cyclin dependent kinase substrate 1)
- HELZ (helicase with zinc finger)
- AHNAK (AHNAK nucleoprotein)
- PTMA (prothymosin alpha)
- MSI2 (musashi RNA binding protein 2)
- DDIT4 (DNA damage inducible transcript 4)
- P4HA1 (prolyl 4-hydroxylase subunit alpha 1)
- MAML2 (mastermind like transcriptional coactivator 2)
- PKM (pyruvate kinase M1/2)
- ZBTB20 (zinc finger and BTB domain containing 20)
- CMIP (c-Maf inducing protein)
- ANKRD12 (ankyrin repeat domain 12)
- DSPP (dentin sialophosphoprotein)
- RRBP1 (ribosome binding protein 1)
- UBE2D2 (ubiquitin conjugating enzyme E2 D2)
- RBM39 (RNA binding motif protein 39)
- APOA1 (apolipoprotein A1)
- PTBP3 (polypyrimidine tract binding protein 3)
- SFTPA2 (surfactant protein A2)
- P4HB (prolyl 4-hydroxylase subunit beta)
- MAN1A1 (mannosidase alpha class 1A member 1)
- RPS5 (ribosomal protein S5)
- SCN9A (sodium voltage-gated channel alpha subunit 9)
- ELL2 (elongation factor for RNA polymerase II 2)
- KRT8 (keratin 8)
- ATXN1 (ataxin 1)
- MAP4K3 (mitogen-activated protein kinase kinase kinase kinase 3)
- MYH9 (myosin heavy chain 9)
- ATP1A4 (ATPase Na+/K+ transporting subunit alpha 4)
- WSB1 (WD repeat and SOCS box containing 1)
- IER3 (immediate early response 3)
- H1-0 (H1.0 linker histone)
- NIPBL (NIPBL cohesin loading factor)
- TAX1BP1 (Tax1 binding protein 1)
- PTPRK (protein tyrosine phosphatase receptor type K)
- SNTB1 (syntrophin beta 1)
- TRAM1 (translocation associated membrane protein 1)
